# Lps-Stimulated Tnip2 D310N Marrow-Derived GSE98506 1

Organism: Mus musculus
Source: Enrichr library RNAseq Automatic GEO Signatures Mouse
Set type: genes differentially expressed between conditions of a GEO RNA-seq study

Up-regulated or higher (250):
3110053B16Rik Acbd6 Acss1 Adamtsl5 Afg3l2 Agpat2 Agpat5 Ahcyl2 Ak8 Akirin2 Akr1b10 Alas1 Aldoa Anxa11 Ap4s1 Apbb1ip Apbb2 Api5 Arglu1 Arhgef12 Arl3 Asph Atp11c Atp6-ps Atp6v0d2
Atxn2 Babam2 Bbln BC003965 Bms1 Bnip3 Bpnt1 Camk2a Camk2b Capg Ccl6 Ccn2 Ccr5 Cd200r1 Cd302 Cd320 Cd34 Cerkl Cfh Clec4a2 Clec4b1 Clec7a Cmklr1 Cnih1 Col1a2
Col4a6 Cracdl Csf2rb Csnk2a1 Ctsl Cttn Cyp4f13 Dcstamp Dhrs9 Dhx29 Dhx33 Dock2 Dock8 Dpep2 Dqx1 Dtd1 Dync2h1 Eef2 Efemp2 Eif3m Eif4a-ps4 Eif4a2 Eno1 Enoph1 Ephx1
Ergic1 Esd F2rl2 F7 Fam162a Fbxl17 Fbxo3 Fgf13 Flrt2 Fmo1 Fn1 Foxn3 Gapdh Gbe1 Glrx2 GM15440 Gm28438 Gm2a Gm5150 Gm7204 Gmfb Gpalpp1 Gpc1 Gpi1 Gpn1
Grsf1 H13 H2bc4 Hadha Hadhb Hdhd2 Heatr5a Hgsnat Hhat Hmga1 Hnrnpa0 Hnrnph1 Hnrnph3 Hspa4 Hspd1 Ifi27 Igf1r Igf2r Il27ra Inafm1 Ipo4 Itga6 Itgam Itgax Itgb2
Kdg4 Kdm4b Kpnb1 Lat Lbhd1 Ldha Loxl3 Lpl Lrrc32 Ltbp3 Macf1 Mamdc2 Mboat7 Mcub Mdh2 Mfge8 Mgll Mier2 Mif Mkks Mmp12 Mmp8 Mmp9 Mthfd2l Mtx3
Myo1e Myof Nckap1 Nes Nf1 Noc2l Nol12 Nomo1 Npdc1 Npl Nradd Nsmf Nudcd2 Nxn Ocstamp Ola1 Olfm1 Osbpl3 P3h1 Pbx1 Pde1b Pdk1 Pf4 Pfkl Pgam1
Pgap1 Pgd Pgk1 Pianp Pigx Pik3cb Pkm Pla2g12a Pla2g7 Plxna4 Pnn Pon2 Ppid Ppp1r14b Ppp1r1a Prdx1 Pros1 Psd2 Psmd1 Ptges2 Ptp4a2 Ptprn Rac1 Rbm28 Rhoc
Rhoj RP24-176A1.3 Rpl14 Rpl22 Rpl36 Rpl36a-ps2 Rpl37rt Rrp1 Rsf1 Ryr1 Sap30l Cd36 Secisbp2 Selenoi Serpinb12 Set Sgip1 Siglecf Slc15a2 Slc16a3 Slc24a3 Slc35f6 Slc38a6 Sms Ssr1
Stam Tacc1 Tkt Tln1 Tm9sf3 Tmem202 Tmem62 Tns3 Tomm34 Tpi1 Tpm2 Trf Trim44 Tspan5 Tusc3 Ube2g1 Ube3c Usp50 Vdac1 Vsig8 Wdr46 Xlr Zfp488 Zfp991 Znf41-ps

Down-regulated or lower (250):
Mgst3, Gm15280, Prxl2b, Gstm5, Aga, Ggt5, Mtfr2, Anapc5, Plcb4, Eme1, Pira1, Wfdc17, Kif4, Ctsf, Spn, Cenpm, Rdm1, Lpcat4, Diaph3, H2-T11-ps, Pira13, Atp6ap1, Ifi27l2a, Glmp, Cd33,
Calr, Rtel1, Jazf1, Tal2, Mylk, Hmgn2, Glrp1, Micu1, Zdhhc15, Mgl2, Ltc4s, Fcrl1, Lgmn, Gstk1, Atp2a3, Smc4, Fcrl2, Man2b2, Zfp365, Galnt3, Rbks, Raly, Gmfg, Mid1, Rpl22l1,
Ecm1, Fxyd5, Gm10693, Ift80, Hmmr, Vegfc, Anapc11, Grn, Cenpe, Fundc2, Gmds, Mastl, Osbpl5, Tpp1, Shcbp1, Arhgap11a, Anxa2r1, Cd207, Dap, Cdkn2a, Gm15931, Grcc10, Itgb7, Hmgn2-ps, Klra3,
Sae1, Gatm, Stk26, Pdia3, Rab15, Mcoln1, Lix1, Gba1, Pmf1, Fbln5, Ly6a, Iqgap3, Napsa, Kit, Xbp1, Apobec3, Mansc1, Lamp1, Lpcat2, Alox5, Ube2c, Chchd6, Cd244a, Soat2, Rfc5,
Matn2, Ckap2l, Pfkfb1, Clec4n, Il12rb2, Dcaf6, Lilra6, Glb1, Gngt2, Miga1, Bik, Nmral1, H2az1, Rnase4, Cpq, Xlr3b, Slc4a3, Pira2, Cnn2, Rac3, Rab13, Gstm1, Slc1a2, Syp, Atf7ip2,
Npy, Gm21748, Rapsn, Klk1b11, Icam2, Nelfe, Cyb561a3, F11r, Man1a, Asns, Ccnb2, Rps4l, Elapor2, GM14548, Aldoc, Akr1c12, Park7, Cenpl, Dpp7, Nicol1, Serpinb1a, Zdhhc2, S100a4, Col23a1, Bex3,
Poc1a, GM21860, Mcm10, Iftap, Commd9, Selenoh, Myo6, Nusap1, Nxpe1-ps, Sema3c, Rsph9, Unc45a, Pdia6, Spc24, Lyz2, Prdx4, Phgdh, Smpdl3a, Slc67a1, Birc5, Gbgt1, Rnf17, Cfp, Cenpp, Nid2,
Me1, Lgr4, Dhrs4, Slc39a4, Atp9a, Apip, Nucb2, Aldh1l2, Oip5, Ndrg4, Lsp1, Itm2a, Ms4a7, BC026585, Laptm4b, Cenpi, Fkbp2, Cdkn3, Nucb1, Hexa, Flot2, Clec4a3, Spdl1, Nme6, Ggact,
Stmn1, Ergic3, Emb, Cbr2, Fah, Atp6v0d1, Fuca2, Tcn2, Cibar1, Tceal9, Ptms, Mbnl3, Susd1, Mid1-ps1, Ulbp1, Pcsk1, Hpn, Gstt3, Ctsb, Dynlt1f, Vill, Prkg1, Fanca, Uchl1, S100a1,
Chd9, Scn3b, Sun2, Cd300lf, Gm16867, Chil3, Mtch1, Cdkn1c, Tcp11l1, Ahsa1, Cks1b, Chac1, Ctse, Slc1a4, St14, Cars1, Cd4, Clec10a, Fcna, Cenpw, Slc43a3, Ppt1, Gm28362, Selenok, Gaa

Study: GSE98506
